CPC004 VCAP 24H-norgestimate-10.0
Homo sapiens, Enrichr library LINCS L1000 Chem Pert

Set type: genes differentially expressed after treatment with a drug or compound
Resource: https://clue.io/

Up-regulated or higher (39):
AAGAB ACKR4 ADCYAP1 ADH5 ADO AKR1C2 APOE ATP2B1 ATP6V0C BAIAP2 BCLAF1 CACNA1I CALM1 CBLL1 CCDC144A CDC14A CEP104 CFH CLCNKB DNAJB4 DPM2 DTL EDEM3 EFCAB11 EPAS1
ERG ETV2 FOXC2 GAR1 LDLRAP1 MLNR MRM1 PKIG PLS1 PTGDR RASGRF1 SCYL3 SOS2 TM4SF1

Down-regulated or lower (49):
ACOX1, ADGRE3, ADRB2, AMBRA1, ANAPC5, ARHGAP26, ARL1, ART3, CAPZB, CASP2, CCDC40, CCNC, CDKN2A, CHD9, CLK2, CNOT4, COBLL1, CPNE6, CTTN, DPY19L2P2, DUSP3, EED, EFCAB14, EIF4EBP1, FKBP4,
FOLH1, GAD1, GART, GP9, GUCY1A2, H2AC4, H2AC6, H3C11, HAUS6, HGF, HGFAC, IKBKE, LINC00652, PAFAH1B3, PLEKHH3, PSMG1, RAB5IF, SHB, SMNDC1, TGFBR2, TNIP1, TRAPPC13, TSLIG2, UBE3B
